Gene list: LJP006 SKBR3 24H-linifanib-10
Species: Homo sapiens
Database: Enrichr library LINCS L1000 Chem Pert
Set type: genes differentially expressed after treatment with a drug or compound
Resource: https://clue.io/

Up-regulated or higher (123):
- ABCC4 (ATP binding cassette subfamily C member 4 (PEL blood group))
- ABI1 (abl interactor 1)
- ACKR3 (atypical chemokine receptor 3)
- ACP5 (acid phosphatase 5, tartrate resistant)
- ADGRA3 (adhesion G protein-coupled receptor A3)
- AHSP (alpha hemoglobin stabilizing protein)
- ALAS2 (5'-aminolevulinate synthase 2)
- ALCAM (activated leukocyte cell adhesion molecule)
- ALDH1A2 (aldehyde dehydrogenase 1 family member A2)
- ALDOC (aldolase, fructose-bisphosphate C)
- ASMTL (acetylserotonin O-methyltransferase like)
- BBX (BBX high mobility group box domain containing)
- BCAT1 (branched chain amino acid transaminase 1)
- BSG (basigin (Ok blood group))
- CA1 (carbonic anhydrase 1)
- CALML5 (calmodulin like 5)
- CCL20 (C-C motif chemokine ligand 20)
- CCNB2 (cyclin B2)
- CD55 (CD55 molecule (Cromer blood group))
- CD74 (CD74 molecule)
- CDC42 (cell division cycle 42)
- CEACAM5 (CEA cell adhesion molecule 5)
- CLIC5 (CLIC family member 5)
- COQ8A (coenzyme Q8A)
- CSTA (cystatin A)
- CTSL (cathepsin L)
- CXCL3 (C-X-C motif chemokine ligand 3)
- CXCL5 (C-X-C motif chemokine ligand 5)
- CYP3A5 (cytochrome P450 family 3 subfamily A member 5)
- DDIT4 (DNA damage inducible transcript 4)
- DNMBP (dynamin binding protein)
- DUSP1 (dual specificity phosphatase 1)
- EMP1 (epithelial membrane protein 1)
- EMP3 (epithelial membrane protein 3 (MAM blood group))
- ENPP2 (ectonucleotide pyrophosphatase/phosphodiesterase 2)
- ETS2 (ETS proto-oncogene 2, transcription factor)
- F2RL1 (F2R like trypsin receptor 1)
- FN1 (fibronectin 1)
- FSTL1 (follistatin like 1)
- GATA6 (GATA binding protein 6)
- GLIPR1 (GLI pathogenesis related 1)
- GLRX (glutaredoxin)
- GMPR (guanosine monophosphate reductase)
- GNG12 (G protein subunit gamma 12)
- GOLIM4 (golgi integral membrane protein 4)
- GPNMB (glycoprotein nmb)
- GRB10 (growth factor receptor bound protein 10)
- H2AC8 (H2A clustered histone 8)
- H2BC12 (H2B clustered histone 12)
- H2BC12L (H2B clustered histone 12 like)
- H2BC8 (H2B clustered histone 8)
- H2BC9 (H2B clustered histone 9)
- HBD (hemoglobin subunit delta)
- HCLS1 (hematopoietic cell-specific Lyn substrate 1)
- HIC2 (HIC ZBTB transcriptional repressor 2)
- HMG20B (high mobility group 20B)
- HMGCS1 (3-hydroxy-3-methylglutaryl-CoA synthase 1)
- IFI27 (interferon alpha inducible protein 27)
- IGFBP7 (insulin like growth factor binding protein 7)
- IL1R2 (interleukin 1 receptor type 2)
- IL33R (interleukin 33 receptor)
- IL7R (interleukin 7 receptor)
- INPP1 (inositol polyphosphate-1-phosphatase)
- ITPR3 (inositol 1,4,5-trisphosphate receptor type 3)
- JADE2 (jade family PHD finger 2)
- JARID2 (jumonji and AT-rich interaction domain containing 2)
- KDM3A (lysine demethylase 3A)
- KLF6 (KLF transcription factor 6)
- KLHL7 (kelch like family member 7)
- LCN2 (lipocalin 2)
- LGALS8 (galectin 8)
- LORICRIN (loricrin cornified envelope precursor protein)
- LYZ (lysozyme)
- MAGEA6 (MAGE family member A6)
- MAP2K1 (mitogen-activated protein kinase kinase 1)
- MAPKAPK2 (MAPK activated protein kinase 2)
- MCOLN1 (mucolipin TRP cation channel 1)
- MERTK (MER proto-oncogene, tyrosine kinase)
- MMP10 (matrix metallopeptidase 10)
- MMP9 (matrix metallopeptidase 9)
- MT1E (metallothionein 1E)
- MT1H (metallothionein 1H)
- MT1HL1 (metallothionein 1H like 1)
- MT1X (metallothionein 1X)
- MTPAP (mitochondrial poly(A) polymerase)
- NDRG1 (N-myc downstream regulated 1)
- PDLIM1 (PDZ and LIM domain 1)
- PPBP (pro-platelet basic protein)
- PSD3 (pleckstrin and Sec7 domain containing 3)
- PUDP (pseudouridine 5'-phosphatase)
- RAB3GAP1 (RAB3 GTPase activating protein catalytic subunit 1)
- RAB8B (RAB8B, member RAS oncogene family)
- RMND5A (required for meiotic nuclear division 5 homolog A)
- RYBP (RING1 and YY1 binding protein)
- S100A7 (S100 calcium binding protein A7)
- SDC2 (syndecan 2)
- SDC4 (syndecan 4)
- SELENOP (selenoprotein P)
- SERINC5 (serine incorporator 5)
- SERPINB2 (serpin family B member 2)
- SFN (stratifin)
- SLC43A3 (solute carrier family 43 member 3)
- SMAD3 (SMAD family member 3)
- SMS (spermine synthase)
- SPINK5 (serine peptidase inhibitor Kazal type 5)
- SPTLC2 (serine palmitoyltransferase long chain base subunit 2)
- SRGN (serglycin)
- STK17A (serine/threonine kinase 17a)
- STXBP6 (syntaxin binding protein 6)
- TACC1 (transforming acidic coiled-coil containing protein 1)
- TEX10 (testis expressed 10)
- TFPI (tissue factor pathway inhibitor)
- TGFBR3 (transforming growth factor beta receptor 3)
- TLE4 (TLE family member 4, transcriptional corepressor)
- TSPAN13 (tetraspanin 13)
- TUBB2A (tubulin beta 2A class IIa)
- TUFT1 (tuftelin 1)
- TXNIP (thioredoxin interacting protein)
- TYRP1 (tyrosinase related protein 1)
- USP3 (ubiquitin specific peptidase 3)
- VIM (vimentin)
- XIST (X inactive specific transcript)
- ZFP36L2 (ZFP36 like 2 zinc finger CCCH-type)

Down-regulated or lower (161):
ABCB6 ABCC3 ACTA2 ADGRG1 ADIPOQ ADIRF AHCY AK1 AK2 AKR1C1 AKR1C2 AKR1C3 AKR7A2 ALDH3A2 ANXA4 ARFIP2 ASCC3 BBOX1 BEX3 BHLHE41 BSPRY C1R C1RL C3 CAP2
CAPN1 CBR1 CCL4 CCND2 CD24 CDKN2A CH25H CHI3L1 CHMP4A CLGN COA3 COL11A1 COPS6 COPS7A CPA3 CPNE3 CX3CR1 CXCL12 DALRD3 DNPH1 EDNRA ENDOG F13A1 FAH FBXO9
FCGR1BP FIS1 FOLR1 FTH1 GALE GAS1 GATM GOLGA8A GSTM3 HLA-DQA1 HLA-DQB1 HOXC10 ICMT ID1 IFI44L IFRD2 IGFBP5 IL17RB IMPDH2 IRS2 IRX5 ITGAM KCNMA1 KRT18 LAPTM4B
LHFPL6 LRBA LRP10 MAF MANSC1 MAOB MEIS1 MGP MPV17 MRPL12 MRPS16 MS4A6A MSRB1 MSRB2 MTARC1 MXRA5 MYL6B NDUFAF3 NDUFS8 NID2 NIPSNAP1 NQO1 NUPR1 OBSL1 ORMDL2
OXA1L OXLD1 P4HB PADI2 PCMT1 PCYOX1L PDE4B PEG10 PEG3 PLAAT3 PLCB4 PNMA2 POLR2L POP4 POSTN PPIC PRORP PTGIS PTP4A1 PYCARD PYCR1 PYGL RAB13 RAB29 RASSF4
RBKS RGCC RNF128 RNF167 RPL22 RPRD1A RXYLT1 SCD SEL1L3 SERPINE2 SFRP4 SKIC2 SLC24A3 SLC2A5 SLC38A1 SUCLG2 SULF1 TAF10 TARBP1 TGFB3 THTPA TIMM9 TOM1L1 TP53I3 TPD52L1
TRIP6 TRPS1 TTC39A TYMS UBE2A UCHL1 UCP2 VPS45 XBP1 ZIC1 ZWINT
